CPC018 A549 24H-medrysone-10.0
Homo sapiens, Enrichr library LINCS L1000 Chem Pert

Set type: genes differentially expressed after treatment with a drug or compound
Resource: https://clue.io/

Up-regulated or higher (89):
ABI2, ACO2, ACTA2, ADA, ADH5, ADRA2A, ADRB3, AGL, ALDH3A2, ALMS1, ANXA11, AP1M2, APEH, APOBEC3A, ARFIP1, ARID5B, ARPC2, ARSD, ARTN, ASB4, ATG9A, ATP6V0E1, ATP8A1, AURKA, B9D2,
BMP7, BTBD2, BTF3P11, C11orf71, CACNG5, CALCRL, CAPZA2, CBLL1, CCDC144A, CCDC59, CCHCR1, CCL22, CLDN3, COLGALT2, COPZ2, CREB3L1, CSF2RA, CTAGE11P, CYP1A2, CYTH1, DCAF6, DLGAP4, DPYD, DR1, DUSP4,
DYRK1B, EGOT, EHD2, EPHA3, ERG, FOSL1, FRMPD1, FRZB, GATA2, GLP2R, HLTF, HNRNPH2, IL16, ITGA8, KCND2, KLF3-AS1, LAP3, LGI1, MICALL1, MUC1, NPEPL1, NR4A2, PKLR, PLS1, PRCP,
PRDX1, PTPN6, REEP4, SLC5A6, TERF2IP, TIPARP, TRIM13, WNT7A, WSB1, WSB2, ZNF451, ZNF821, ZNF83, ZNF862

Down-regulated or lower (81):
ATXN2L, PPAN, PRODH, XBP1, EHD3, AGPAT4, SULT1E1, ABCA6, RAC2, SH3BP5, NPRL3, CASP10, MAPRE3, LYST, VIPAS39, DMAC2, CD7, KCNQ3, CARMIL1, ZNF783, PRPF18, MFNG, HBB, CD163, KLK8,
PMM2, MARS1, AKT1, IFNA2, LCOR, CPSF4, DICER1, HAX1, BLOC1S1, ZNF79, CNOT4, TM4SF1, HESX1, KAT7, CLN8, PPP2R5D, FUBP1, CD24, SLC27A3, CCNH, ABCA5, NRXN2, CDKN2D, IGF1R, KHDRBS3,
DRP2, AOX1, ACSL5, ZNHIT3, GDPD5, FDFT1, ULK2, MAP4K5, BET1, IPO9, GCAT, ANO1, CEACAM3, NPHS1, ZNHIT2, AGPAT3, SLC37A4, GABRP, FAM149B1, GABRA4, CCNB1, PROS1, IL13RA1, BTBD1, PNOC,
CCHCR1, TP53BP1, ZNHIT6, ZNF787, NPR2, ZNF512B
